Set: 24-Diaminophenol-60 mg/kg in Water-Rat-Kidney-5d
Species: Rattus norvegicus
Database: Enrichr library DrugMatrix
Set type: genes differentially expressed in rat or human cells and tissues after a compound
Resource: https://ntp.niehs.nih.gov/drugmatrix/

Up-regulated or higher (337):
Cth, Rap1gap, Mgp, Crtap, Arrdc1, Sumo3, Umod, Dek, Gsr, Hsbp1, Foxa3, Ggh, Rab11a, Epcam, Jagn1, Gclc, Hibadh, Ube2f, Rhoa, Pgam1, Ppp1cc, Slc22a12, Jade1, Akr1b15, Perp,
Rps3a, Nus1, Pkd2, Serp1, Bgn, Psma1, Klc1, Ccdc47, Cux1-ps1, Unc5a, Chst10, Folr1, Eif4g2, Pgap6, Pnp, Tmbim6, Acads, Fh, Rheb, Stard7, Ldha, Ap2m1, Ppp2r1b, Camta2, Cd74,
Timcc, Sparc, Tacr1, Rai14, Tpt1, Tmt1a, Ctbp1, Golga7, Gabarap, Slc6a18, Slc25a10, Krcc1, Mif, Ethe1, Arhgdib, Ivns1abp, Hmgn1, Akr1a1, RT1-Da, Rab11b, Ankrd46, Ppp2ca, Spp1, Klc4, Canx,
Cd63, Tomm22, Nit1, Med25, Cisd1, Pabir1, Rfk, Kiaa1191, Gstm1, Coa5, Ptgds, Hpcal1, Lamtor1, Srsf5, Atp5pb, Psmd3, Nme3, Kcna2, Fam98c, Clta, Fmo3, Adi1, Slc22a19, Dio1, Rtl8a,
LOC120102456, Ptgr1, Popdc2, Ankrd13c, Rps8, Slc12a2, Napa, Esd, Taldo1, Dazap1, Mrfap1, Ctss, Lrpap1, Prlr, Cyb5a, Tsen34, Mrps5, Tmed9, C10h5orf15, Stx7, Aldh6a1, Fkbp5, Anp32a, C17h6orf62-ps1, Plpbp,
Tln1, Gclm, Rpl29, Pcyt1a, Usp2, Ghdc, Col4a1, Chd7, Itm2c, Ddx27, Me1, UGT1A6, Kdelr1, Rasl10a, Hspb6, Ccng1, Glmp, Uso1, Dynll1, Tcp1, Ephx1, Rock2, Nr0b2, Lgals3bp, Cyp51,
Lrp2, Retsat, RGD1561181, Pcbp1, Acox1, Gsta2, Stmp1, Cdk19, Atf6b, Aadat, Tmed10, Akr7a3, Cyp2e1, Mgst1, Pecr, Cltc, Cycs, Ces1c, Slpi, Abhd14b, Nup214, Sert1, Rnf10, Odc1, Mgat3,
Dab2ip, Pck1, Ninj1, Atp5mc2, Oxa1l, Trim28, Stmn1, Bzw1, C1qc, Shmt2, Cxxc5, Ezr, Slc7a9, Swi5, Nr1d2, Agxt2, Snw1, Hoga1, Vps25, Echs1, Hnrnpk, RGD1564906, Pdk2, Cyp4a8, Idh3g,
Egf, Ube2z, Bsg, Rb1, Ak4, Lyplal1, Igsf11, Myh9, Zfp787, Anp32e, Plcg1, Cldn7, Lypla2, Csrp1, Slc48a1, Macroh2a1, Tpm4, Sgta, Pyroxd2, Uba2, Rnasek, Pgk1, Slc27a2, Slc3a1, Anapc2,
Atp1b1, Slc25a3, Itgb1, Rdh10, Rpl10a, Ybx3, Cpt1a, Msh2, Sf3b2, Ndufb11, Ak3, Snx3, LOC685548, Rnf5, Bri3, Ndufb10, Banf1, Glod5, Slc37a4, Nme1, Atp6ap2, Hmga2, Nipsnap1, Galnt11, Mtmr6,
Map2k1, Gamt, Dcph1, Rmnd5a, Rraga, Sec11a, Fhl1, Clp1, Wls, Tram1, Usp5, Vdac2, Agrn, Gatm, Thada, Ppp1r14a, Rnf181, Vps51, Hypk, Smpd1, Ndufa3, Plekhb2, Wbp2, Npm1, Rad23b,
Tmed2, Galnt2, Pgrmc1, Tns1, Dusp7, Stradb, Gstt3, Rack1, Ctdsp1, Septin4, C1qbp, Sypl1, Ndfip1, Cfl1, Nudt4, Cib1, Atp1b3, Ube2l3, Prdx1, Cryz, Nlgn2, Copz1, Phb2, Stk3, Ltbp4,
Nherf1, Cnpy3, Abhd14a, Slc35e3, Cmpk1, Fth1, Hk1, Tspan3, Agpat1, Snx14, Vamp2, Acta2, Pttg1ip, Cox5a, Gdi2, Atp5po, Sult1c2a, Anxa5, Micos10, Psmd2, Coprs, Atp6v0e2, Calm3, Arf4, Hnmt,
Emc3, Notch2, Gstp1, Hnrnpa1, Nedd4, Chd1l, Hp1bp3, Ppp1r1b, Tnfrsf9, Mpst, Emc10, Btbd2

Down-regulated or lower (263):
Acaa2, Acadl, Acadm, Acadvl, Acly, Acsl4, Acsm2, Acss2, Acy1, Adamts1, Adora3, Ahcy, Anxa1, Apcs, Apoe, Aspa, Atad1, Atp5f1a, Atp5f1c, Atp5mc1, Atp5mc3, Atp5mf, Atrnl1, B3galnt1, Babam2,
Bbs2, Bckdhb, Bkgd, Bmal1, Bnip3l, Bola1, Btf3, Btg2, C18h18orf32, Calml4, Cbs, Ccdc126, Ccl2, Ccn2, Ccnl1, Cdkn1c, Chchd3, Churc1, Ciapin1, Clcn1, Clk4, Cltrn, Cmbl, Cndp1, Cog2,
Comt, Cops4, Cops6, Cops9, Cox7b, Cpeb4, Crym, Csde1, Cstb, Ctsh, Ctsl, Cul3, Cx3cl1, Dao, Dcxr, Ddc, Decr1, Defb1, Depp1, Diaph1, Dlc1, Dnajc15, Dnpep, Dpp7, Dram2,
Dstn, Dus1l, Dusp2, Echdc1, Eif5, Espn, Fahd2a, Fam98b, Fat1, Fbln5, Fbxo9, Fmc1, Fos, Fuca1, Fxyd2, G6pc1, Gadd45a, Gal, Gc, Glul, Glyatl2, Gnb1, Gprc5c, Grhpr, Grn,
Grpel1, Gsta3, Gucy1b2, Haao, Hadh, Hao2, Hspa8, Hspe1, Iah1, Ibsp, Ifrd1, Igfbp5, Immt, Inmt, Inpp5f, Irf2bpl, Jun, Jup, Kank1, Kgd4, Khk, Klf4, Klf6, Kmo, Krt7,
L1cam, Lamp1, Laptm4b, Ldhal1, Ldhb, LOC302085, LOC690109, Macrod1, Map4k3, Mpc1, Mrpl15, Mrpl16, Mrpl32, Mrpl52, Mrps23, Mrps25, Mrps33, Msrb1, Mtarc2, Mtmr11, Nap1l1, Ncbp1, Ndrg1, Ndufa5, Ndufb7,
Ndufb8, Nfe2l2, Niban2, Nme2, Nptxr, Nr1h4, Nrep, Nsmaf, Nt5e, Nudt18, Oplah, Osgin1, Pacc1, Pah, Park7, Parp16, Pcca, Pccb, Pfdn5, Pgcka1, Pias1, Pitpnb, Pklr, Plat, Plpp3,
Pnrc1, Polr2f, Ppp2r5c, Prodh2, Prph, Psmb3, Psmc2, Psph, Pts, Pxmp4, Rab17, Rbbp7, Rbis, Rbp1, Ren, RGD1565157, Rida, Rnpep, Rpl12, Rpl23, Rpl32, Rpl39, Rpl6, Rps10, Rps11,
Rps17, Rps20, Rps6, Rpsa, S100a4, Samm50, Sar1b, Sat2, Scnm1, Scp2, Scrn2, Sdhd, Selenof, Selenop, Sertad1, Setd3, Slc16a1, Slc22a1, Slc25a25, Slc25a30, Slc38a2, Slc4a4, Slc7a12, Slco1a1, Son,
Spata7, Spp2, Sptbn1, St3gal6, Stt3b, Sumf2, Taf13, Tbca, Tceal9, Tff3, Tfrc, Tgoln2, Timm10b, Tm9sf2, Tmem11, Tmem134, Tmem14c, Tmem175, Tmem223, Tmem252, Tpcn1, Trim35, Tsc22d1, Tspan8, Tubb4b,
Txn1, Txnip, Ubl3, Uqcc2, Uqcrc2, Uqcrh, Usf2, Vapb, Vegfa, Washc3, Zfp354a, Zfp36, Zfp36l1
